MCF7 MARAVIROC 10UM 24H
Homo sapiens, Enrichr library Sciplex Drug Perturbation Signatures 2025

Set type: genes differentially expressed after treatment with a drug or compound
Resource: https://jaspar.elixir.no/

Up-regulated or higher (499):
AAGAB, ABCA12, ABCC5, ABHD12, ABHD18, ABL2, ACTR10, ADGRG6, AGPAT3, AHNAK, ALCAM, ALDH3A2, AMZ1, ANAPC16, ANK3, ANKLE2, ANKRD11, ANKRD13D, ANLN, AP4E1, APOD, APP, APPBP2, ARF5, ARHGAP26,
ARSD, ASH1L, ASTN2, ATF7IP, ATF7IP2, ATG12, ATG14, ATP11C, ATP13A1, ATP1A4, ATP2B4, ATP5F1E, ATP6V0B, ATP6V1G1, ATRAID, ATXN3, AUH, BABAM2, BASP1, BCAS1, BCL2, BLTP1, BPTF, BRCA2, BRWD1,
BSG, BTBD10, BTBD9, BTN3A3, C2CD3, CALR, CAMK2N1, CAND1, CBFA2T2, CBX5, CCDC148, CCDC170, CCDC18, CCDC47, CCNT1, CD24, CDV3, CELSR1, CELSR2, CENPE, CENPF, CEP112, CFDP1, CHD4, CLASP1,
CLSTN2, CMBL, CNKSR3, COBL, COL12A1, COL4A5, COMMD10, COP1, COPG2, COX8A, CPLANE1, CREBBP, CSDE1, CST3, CSTPP1, CYB561, DCAF7, DCBLD2, DCDC2, DCTN2, DCTPP1, DDIT4, DDX46, DENND4A, DENND4C,
DHX32, DIDO1, DNAH14, DNAJB12, DNAJC7, DNASE2, DNMBP, DNMT1, DOCK1, DPM1, DSCAM, DSPP, DST, DYM, EEA1, EIF1AX, EIF5B, ELF2, ELK4, ELP2, EMP2, ENPP1, ENSA, ENTPD5, EPB41L5,
EPN2, EPS15, ERP29, ESYT2, EVL, EXOC6B, EYA3, F11R, FAM13B, FAM174B, FANCA, FANCC, FAR1, FIS1, FLVCR1, FOXK2, FOXO1, FOXP1, FREM2, FTH1, FUT8, FYB2, GABPB2, GALNTL6, GANAB,
GATAD2B, GGT7, GLCCI1, GMPS, GNA12, GNAI2, GNAS, GNGT1, GOLGB1, GOLPH3L, GPATCH2, GPC6, GPD1L, GPHRA, GPR137C, GREB1, GRN, GSN, GTF2IRD1, GTF3A, H3-3B, HADHB, HECTD1, HECW2, HERPUD2,
HIP1, HLCS, HNRNPC, HRNR, HSP90B1, IARS1, IER5L, IFT43, IGFBP5, IMMP2L, IMPDH2, INSR, INVS, IRS1, ISOC1, ITGA2, ITGB5, ITPR2, ITPR3, ITPRID2, KATNBL1, KAZN, KCNK1, KCTD20, KDM2A,
KDM5B, KIDINS220, KIF13A, KIF13B, KIF21A, KPNB1, KRT18, L2HGDH, LARP7, LDLRAD3, LDLRAD4, LGR4, LPCAT1, LYPD6B, MACROD2, MALRD1, MAP3K2, MAP4K3, MARVELD3, MBNL1, MDGA2, MED13, MED15, METTL9, MGA,
MGME1, MIPOL1, MRPL13, MSI2, MTMR4, MUC1, MXD4, MYO16, MYO5C, MYOF, MYT1, MZT2A, N4BP2L2, NALF1, NAP1L1, NBAS, NBEA, NBPF11, NCKAP5, NCOA1, NDUFAF6, NEBL, NECAB1, NECTIN2, NFATC3,
NHP2, NIPBL, NKRF, NKTR, NOS1AP, NPAS3, NPNT, NR2C1, NR3C1, NSD3, NUCKS1, NUP210, OSBPL10, OSBPL8, OSGEP, OVOL2, OXR1, PABPC1, PACRGL, PACS1, PANK3, PARD6B, PATJ, PBX1, PCDH7,
PCLO, PCSK6, PDCD11, PDIA3, PDIA4, PDXK, PDZRN3, PER3, PGR, PHACTR4, PIGX, PIK3CB, PLOD2, PLXDC2, POGZ, POLK, POLR2A, POU2F1, PPIA, PPL, PPM1E, PPP1R15B, PPP6C, PRELID2, PRKAR2A,
PRLR, PROC, PROSER3, PRSS23, PRSS8, PSEN1, PSMD6, PTMA, PTPN1, PTPN12, PTPN4, PTPRA, PTPRF, PUM2, QRICH1, QSER1, RABGAP1, RABGAP1L, RAD51B, RAD51C, RAD54L2, RASA2, RASSF8, RBL1, RBM25,
RBM6, RDX, RERE, RETREG3, RGS6, RHOB, RHOBTB3, RHPN2, RLF, RNASE12, RNF121, RNF149, RNF169, RNF216, RNFT1, ROCK2, RPL11, RPL12, RPL13A, RPL14, RPL15, RPL18, RPL18A, RPL28, RPL3,
RPL31, RPL35A, RPL37A, RPL7A, RPL8, RPLP1, RPN1, RPRD1B, RPS11, RPS12, RPS18, RPS2, RPS23, RPS27, RPS29, RPS3, RPS5, RPS6, RPS7, RPS8, RSL24D1, RTF1, SATB2, SCCPDH, SCD,
SCUBE2, SDCCAG8, SDK1, SEC13, SEC63, SEL1L, SERF2, SERINC1, SET, SETD3, SFXN2, SGCG, SH3BP5, SHC1, SIPA1L1, SIPA1L2, SLC12A2, SLC12A9, SLC25A21, SLC2A10, SLC38A1, SLC39A6, SLC7A1, SLC7A2, SMAD3,
SMARCA4, SMC3, SMYD4, SNTB2, SNX29, SOS1, SPATA17, SPDEF, SRGAP1, SSR1, SSR4, STAG2, STARD13, STC2, STOM, STRN, SUCLG2, SUMF1, SYNE2, SYNJ2, SYT1, TACC1, TACC2, TAF15, TANC2,
TAOK1, TASP1, TBC1D12, TBC1D5, TBCK, TBL1XR1, TET2, TFF1, THADA, THOC2, THSD4, TIAM2, TLE5, TMBIM6, TMPRSS4, TNRC6B, TOR1AIP2, TPD52L1, TPT1, TRAPPC1, TRERF1, TRIM33, TRPC4AP, TRPM7, TSEN2,
TSPAN13, TSTD1, TTC28, TTC3, TUBGCP5, TUFM, TXNIP, UBB, UBE2R2, UBP1, UBR4, UGCG, UPF3B, UQCC1, USP22, USP32, USP34, USP40, USP48, USP8, UST, UTRN, VPS45, VPS9D1, WASHC4,
WBP1L, WDFY3, WDHD1, WDPCP, WDR25, WDR44, WDR70, WWC3, ZBTB7A, ZC3H4, ZCCHC17, ZDHHC20, ZFC3H1, ZKSCAN1, ZMIZ1, ZMYM4, ZMYND8, ZNF260, ZNF292, ZNF43, ZNF516, ZNF609, ZNF652, ZNF654

Down-regulated or lower (499):
AAK1, ABCC3, ABHD17C, ABTB2, ACSL3, ACTG1, ACTN4, ACTR3, AFAP1, AFG3L2, AGO2, AKAP11, AKAP8L, ANKIB1, ANKS1A, ANO10, ANXA2, AP2B1, AP2M1, AP2S1, APRT, ARF4, ARHGDIA, ARHGEF9, ARID1B,
ARID4A, ARID4B, ARIH1, ATAD2B, ATP1B1, ATP1B3, ATP5MJ, ATP6V0D1, ATP6V0E1, ATXN1, B4GALT1, BAZ1B, BCAS2, BCAS3, BCL7A, BDP1, BICDL1, BIRC6, BLTP3A, BMP2K, BMPR1A, BRIP1, BRMS1L, BTAF1, BUD23,
C2CD5, CA12, CACNG4, CADPS2, CALCR, CALU, CAPNS1, CARS2, CBL, CCDC57, CCND1, CCNL1, CCT2, CCT3, CCT5, CD2AP, CD81, CDC42BPB, CDIN1, CDK13, CEMIP2, CHCHD3, CHD9, CHEK2, CINP,
CLIP1, CLN6, CLSPN, CLTB, CLTC, CMIP, COX6C, CRY1, CS, CTDSPL2, CTNNA1, CTSD, CUX1, CYRIB, CYTH1, DAPK3, DCAF4, DCTN1, DDX18, DDX49, DDX56, DDX6, DHX15, DIAPH1, DIP2A,
DIP2B, DIS3L, DLC1, DLG1, DLG5, DNAJB6, DNAJC1, DPP8, DPY19L3, DSTN, DTNB, DYNC2I2, E2F3, EDC3, EFL1, EFNA5, EIF2S1, EIF4A1, EIF4G2, EIF4G3, EIF5AL1, EMSY, ENO1, EPS8, ERBB4,
ERC2, ERRFI1, ESR1, ESYT1, EZR, FAM177A1, FAM193A, FBXL17, FBXW4, FGD4, FKBP4, FLNA, FNBP1, FOXO3, FUS, FZR1, GALNT10, GAPDH, GATAD2A, GCH1, GCLC, GCN1, GFPT1, GGA2, GLYR1,
GMEB1, GNAQ, GNB1, GNPTAB, GOT2, GPATCH2L, GPATCH8, GPHN, GPR157, GPS1, GRHL2, GSE1, GSK3B, HCFC1, HELZ, HELZ2, HERC4, HIF1A, HIPK1, HNRNPAB, HPCAL1, HS3ST3A1, HS6ST1, HSF1, HSP90AA1,
HSPA9, HSPB1, IDH2, IFI6, IGF1R, IGFBP4, IL13RA1, ILF3, ILRUN, INO80, INPP4B, IRF3, ISG15, ISG20L2, ITGB1, JPT1, JUP, KANSL1L, KARS1, KAT6B, KCNJ3, KCNK6, KIAA1958, KLHDC10, KMT2C,
KPNA3, KPNA6, KRT8, LAPTM4A, LAPTM4B, LARGE1, LARP1B, LARP4, LDLR, LGALS3BP, LIN52, LITAF, LMNA, LMNB1, LOC112694756, LONP2, LRBA, LRIF1, LRP1B, LRRC8A, LRSAM1, MACF1, MAP2K5, MAP4K5, MAP7,
MAPK14, MAPKAP1, MARCHF6, MARK3, MBOAT1, MBOAT7, MCM3, MCM7, MCU, MECP2, MED12, MEIS2, MGRN1, MIDEAS, MKLN1, MLXIP, MMS19, MPP2, MRPS27, MRPS34, MRTFA, MTG2, MTHFD1, MTHFD1L, MYADM,
MYB, MYH14, MYL6, MYO10, MYO1B, MYO1E, MYO6, NAV1, NCOA2, NCOA3, NCOA7, NEDD9, NEK1, NFX1, NHERF1, NHSL1, NIBAN2, NMD3, NOL11, NOLC1, NPLOC4, NQO1, NR6A1, NRDC, NRIP1,
NSMAF, NUBPL, NUP214, NUP88, NUP98, OGT, P4HB, PAFAH1B1, PARD3, PARD3B, PARP9, PAWR, PBX3, PCCA, PCED1B, PCNX1, PDS5A, PDS5B, PER2, PFKFB3, PFN1, PHF14, PHKB, PHPT1, PIAS1,
PIGL, PIK3C2A, PITPNC1, PKIB, PKM, PKP4, PLCB1, PLOD3, PNN, POLR1A, POTEF, PPDPF, PPFIA1, PPM1D, PPM1G, PPM1H, PPP1R13B, PPP2R5C, PPP2R5E, PPP4R3A, PRDM2, PRDX2, PRICKLE2, PRKCA, PRKDC,
PRMT2, PRRC2B, PSMC5, PTBP3, PTGES2, PTGES3, PTPN11, PTPRG, PUM1, QPCTL, R3HDM1, RAB11FIP1, RAB3GAP1, RABL6, RALY, RAP1A, RASEF, RBBP8, RBM14-RBM4, RBPMS, RGS17, RHOA, RIPK1, RNASE3, RNF115,
RNF168, RNF19A, RNF4, RORA, RPL23A, RPL29, RPL35, RPS6KB1, RTF2, RTN4, RTN4RL1, RUNX1, SAMD4A, SAPCD2, SASH1, SBF2, SCAMP2, SCFD1, SCRIB, SEC11A, SEC14L1, SEC16A, SERINC5, SERPINA2, SH3RF1,
SHANK2, SHLD2, SIPA1L3, SKA2, SKIL, SKP1, SLC1A5, SLC20A2, SLC24A3, SLC25A1, SLC25A25, SLC52A2, SLC9A7, SLTM, SMAD2, SMARCB1, SMARCC2, SMG1, SND1, SNRPD2, SPAG9, SPIRE1, SPOP, SPTSSB, SREBF1,
SRPK2, STIP1, STK24, STRN3, SULF2, SUMO1, SUPT6H, SYAP1, SYTL2, TAF7, TAGLN2, TAX1BP1, TBC1D14, TBK1, TCF12, TCF7L2, TENT4A, TET3, TEX2, THBS1, TIAM1, TJP1, TMED10, TMEM120B, TMEM178B,
TMEM87A, TMOD3, TMPO, TNPO1, TNPO2, TNRC18, TOP3A, TPBG, TPI1, TPM1, TPM3, TPM4, TPRA1, TPST1, TRA2A, TRAPPC9, TRIM24, TRIM28, TRIM37, TRIP12, TRPS1, TRRAP, TSR1, TUBA1B, TUBB,
TUBD1, TUFT1, TULP4, UBC, UBE2G1, UBE2K, UBE2V2, UBQLN1, UBR3, UGDH, UMPS, UQCRC1, URM1, USP14, USP45, VAC14, VASP, VAV2, VCL, VEZT, VMP1, VPS13B, VPS72, WARS1, WASF2,
WASL, WBP11, WDFY1, WDR1, WDR20, WEE1, XIAP, XPO4, XPO5, XPO6, XPO7, XRCC3, XRCC6, YAP1, YWHAE, YWHAZ, ZC3H18, ZC3HAV1, ZCCHC7, ZNF106, ZNF708, ZNF75D, ZNF804B, ZNRF3
